acetylsalicylic acid-1204
Homo sapiens, Harmonizome dataset CMAP Signatures of Differentially Expressed Genes for Small Molecules

Set type: small molecule perturbation
Association: gene-small molecule associations by differential expression of gene following small molecule perturbation
Measurement: gene expression by microarray

Increased expression (99):
AAAS, ABCC3, ACSL5, ADGRF5, AKAP7, AKAP8L, ALDH3B1, ALDOB, ARTN, ATP13A2, B3GALT4, BAZ1B, BCAS1, BCL11A, BTBD7, CASP1, CCNJ, CDH6, CHN2, CNPPD1, CREB3L1, CYP2R1, CYP7B1, DDR1-DT, DHODH,
DUSP1, EXOC7, FAABTP, FABP3, FGFR2, GAS7, GLP1R, GMIP, GPR137, GREB1L, GRTP1, H2BC11, HSDL2, ICA1, IGHM, INO80B, ITGA2B, KDM4C, LRFN3, LRRK1, MACF1, MAPK14, MORN1, MPDZ, NF1,
NPAS2, NPFFR1, NR4A2, PAIP2B, PARD6A, PDGFRA, PDLIM3, PEX1, PILRA, PMFBP1, POLG, PPP1R7, PPP2R3B, PTGER3, PTN, RAB31, RAB3IL1, RAB40B, RARA, RCN3, REC8, REX1BD, RGS14, RNASE2, RNF19B,
SCD, SCIN, SLC20A2, SP100, SPHK2, SPOCK3, SPTLC2, TADA2A, TBC1D30, THRB, TMEM209, TMEM231, TNFRSF8, TRAPPC14, TRIM25, TRMT2A, TTLL3, UPF3A, USB1, USF2, VGLL1, WDR25, ZNF280B, ZNF778

Decreased expression (99):
ABHD18, ABHD4, AEN, ANKEF1, APBB3, APPL1, ARHGEF16, ARHGEF28, ARID3B, BTBD2, BTC, CA11, CALCOCO1, CDKL3, CENPQ, COBL, CPEB1, CPVL, CRABP2, DCAF17, DEPTOR, DNAAF2, DYNC1I1, DYRK4, EAF2,
EDC4, EFNA3, ELOVL4, ERCC2, FAAP24, FAM50B, FANCF, FBXL6, FCHSD2, FGF1, FHIP2B, GBX2, GLDC, GMEB1, GRAMD4, H2AC17, H2AC18, HERC6, HOXA1, HS1BP3, HSD17B8, IFNAR1, IL15RA, IL17RA, ISYNA1,
JMJD4, KIAA0894, KLF7, LMTK1, LPAR3, LRRC8E, MAGEH1, MAP3K14, MATCAP2, MBIP, MCTP1, METTL25B, MPP1, MPP3, MTERF4, MTG1, MYLK, NECTIN3, NHERF1, NT5DC3, PGM1, PHC1, PLEKHO2, PTK6, RASSF8,
RCBTB2, RGS17, SCUBE3, SECISBP2, SIPA1, SLC38A12, SLC67A1, SMG1, SNHG20, SOX12, STX17, TOR4A, TPCN1, TRAPPC6A, UEVLD, URM1, USP18, WDR18, XPNPEP3, ZNF230, ZNF232, ZNF552, ZNF629, ZNF787
